MGS733 Murine age11wk myocardium aortic banding v sham GSE36074
Mus musculus, Enrichr library SysMyo Muscle Gene Sets

Study: GSE36074
Set type: genes differentially expressed in disease samples or models against controls
Resource: http://sys-myo.rhcloud.com/

Up-regulated or higher (198):
Hk1, Aopep, Hspa1l, Actr1b, Syt11, Ctsl, Dct, Uck2, Igfbp5, Mllt11, Ydjc, Cx3cl1, Tor4a, Phlda3, Lman1l, Klc1, BC022687, Prune2, Sorbs1, Pde8a, 2310022B05Rik, Ctdspl, Tceal7, Zfp704, Haus8,
Sema5a, Endod1, Pcgf5, Csdc2, Slc6a8, Tbx2, St6galnac4, Cilp, Sorl1, Nppa, Scx, Dusp3, Kif5b, Hsp25-ps1, Ccn1, Wdfy1, Gm13889, Lamc1, Tmbim1, Rnf149, Vps37c, Klhl40, Cald1, Rrp12, Ccn2,
Otulin, Gas2l3, Bdh1, Syt12, Cdc42ep1, Rras2, Mthfd2, Myo1e, Nudt18, Synpo2l, Cox19, Podxl, Adcy7, Gpc6, Thbs4, Nid1, Igf1r, Ehbp1l1, Ankrd1, Myl12a, Asap2, Gpx3, Mfhas1, Mfge8, Ptpn21,
Pcdh1, Dbnl, Col4a4, Adprhl1, Tspan9, Popdc3, Cnksr1, Alpk3, Tgfb2, Ptgds, Fstl3, Rdh11, Clic5, Acta1, Ipo5, Rab11fip5, Des, Dst, Ppm1e, Snx24, Col4a2, Lmo2, Adamtsl2, Plet1os, Ubr5,
Adamtsl5, Srf, Rcn1, Gask1b, Ace, Dpp3, Col8a1, Pgap2, Pcbp4, Tbx15, Selenow, Traf3, Lrrcc1, Slc35f5, Nav1, Wipi1, Tmem53, Kremen1, Hbegf, Hspb7, Mcam, Atf5, Sqstm1, Slc7a5, Aplnr,
Trim16, Fat1, Ugp2, Slain2, Anxa5, Ccnd2, Shisa3, Napepld, Aars1, Hspb8, Itgb5, Rapgef1, Bgn, Enah, Comt, Nrap, Tspan17, Snx21, Mvp, Ttc39a, Golga4, Ltbp4, Mypn, Dnaja4, Fxyd6,
Eid1, Ubxn1, Dpysl3, Bex1, Myh7, Actn4, Col6a3, Aqp8, Prxl2b, Flnc, Egr2, Mical2, Spsb4, Hspb6, Snta1, Ttll7, Tnip1, Marcks, Synm, Dexi, Ccdc107, Coro6, Arhgef12, Mybpc3, Itga9,
Postn, Lonp1, Crlf1, Tnfrsf12a, Iah1, Col15a1, Plekho1, Rasl11b, Nherf4, Psmb10, Gtf2h1, Unc5b, Pbxip1, Tmc6, Mknk2, Trim35, Heyl, Gck, Smoc2, Zbtb47, Bmp4, Mybpc2, Meox1
